CCL28
Homo sapiens, Enrichr library LINCS L1000 CRISPR KO Consensus Sigs

Set type: genes differentially expressed after knockdown, knockout, mutation or overexpression of the named gene
Resource: https://maayanlab.cloud/sigcom-lincs/#/Download

Up-regulated or higher (243):
ABCB6 ABCC4 ACADVL ACSL1 ACTN1 ADAM9 AHSP AKR7A2 ALAS2 ALDH4A1 AMD1 ANXA6 APMAP APOBEC3B APOD AR ARHGEF9 AZU1 BIRC5 BNIP3 BSCL2 BTBD2 CAD CADPS2 CAMP
CBR4 CCDC47 CCDC85B CCDC92 CCL5 CCNB2 CCNF CD320 CD8A CDC20 CDC25B CDC7 CDCA4 CENPU CENPX CLGN COCH COPS7A CPSF1 CRIP2 CRYM CSGALNACT1 CST7 CXCL12 CXCL9
CYP1B1 CYP51A1 DBF4 DCAF15 DCXR DEFA4 DEFA5 DES DGKZ DHCR7 DLGAP5 DMTN DNAJA3 DPM3 DTL EEF1A2 EFHD2 EIF1AY EIF3B EML3 EMP3 ENO2 EPB42 EREG ERI2
F12 FADS1 FADS2 FASN FBXO11 FBXO5 FEN1 FGFR3 FOXM1 G6PD GALNT1 GALNT10 GATA2 GATAD2A GCAT GLB1L2 GMNN GNA11 GPD1L GTPBP1 GTSE1 HADH HBD HMBS HMGB2
HTRA1 ICMT IDH2 IL18RAP IL7R INSIG1 INTS1 IPO13 ISYNA1 JCHAIN KCNMB1 KDELR2 KDM5D KHK KIF15 KIF18B KIF20A KIF22 KIF4A KLRD1 LBR LIG1 LMNB2 LOXL1 LSM2
LTBP3 LTF MACROD1 MAD2L1 MAZ MCM6 METRN MIOS MMP12 MMP9 MPHOSPH9 MSMO1 MYBL1 NANS NCAPD3 NEK2 NELFB NETO2 NKG7 NME4 NPY NR2F2 NRGN NT5DC2 NTS
NUDT1 OLFM1 OLFM4 P4HB PACSIN2 PAFAH1B3 PAK1IP1 PCGF2 PCP4 PENK PEX6 PFKM PIMREG PKM PNPLA6 POLD2 PRC1 PRDX2 PRPF19 PRR5 PRRC2A PSMD3 PSPH PYCR1 QTRT1
RAD23B RBM38 RCN1 REG3A RNASE2 RPA1 RPA3 RPS4Y1 RRM2 RTN3 RXRA S100A9 SDC1 SELENBP1 SEMA4C SERPINF1 SKP2 SLC25A1 SLC2A4RG SLC37A4 SLC4A1 SLC5A6 SLC6A8 SLC7A8 SMARCA4
SMTN SNCA SNU13 SPCS3 SPON2 SREBF2 SRGN STXBP2 SUB1 SUCO SUV39H1 TARP TBC1D16 TECR TENT5C TFF1 TGFB1 TGFB1I1 THAP7 TIMM22 TK1 TM7SF2 TMEM106B TMEM106C TMEM158
TMEM222 TMEM38B TMEM97 TNC TOP2A TPSAB1 TPSB2 TRAPPC3 TRIB2 TROAP UAP1 UBAC1 VCAM1 WASF1 XCL1 YKT6 ZBTB18 ZNF274

Down-regulated or lower (245):
ISG15, LEPROT, SERINC3, TCP1, FABP5, CXADR, IRF7, HACD1, CADM1, IER5, ZFP36, BEX4, RHOBTB3, SOX4, DKK1, SLC7A11, TAP1, MAFF, TACSTD2, AKR1C2, CLTB, SHTN1, KRT17, GASK1B, PPP1R15A,
ABCG1, ADM, AQP3, LAMP3, DNAJB2, SGK1, GATA6, MTUS1, TRAM1, MRPL18, NFKBIA, HSPB8, AKR1C1, MAP1LC3B, EXOC5, FOLR1, CFAP20, HMOX1, HACD3, ZNF281, LAMB3, MYO1B, MAGEA1, PSMB8, SIK1,
HSP90AB1, HBEGF, HSPD1, SSBP2, GPRC5A, LMO2, IL1R1, IGF2BP3, MAP7, GAB2, TNFAIP3, YIPF5, IFIT3, RBMS1, SERPINB2, IGF1R, MGLL, DDX21, NR4A2, OAS3, KLF6, TOX, VDAC2, TSPAN8, FILIP1L,
AHSA1, GPR37, MX2, IFIH1, MYOF, ZMAT3, FHL2, DNAJA1, OXTR, IL6ST, ABLIM1, TM4SF1, STC1, NT5C2, RETREG1, OAS1, ZKSCAN1, SPON1, CA2, PRSS23, OPTN, TENT5A, CLNS1A, SPRR3, NOLC1,
CTTN, DOCK9, PTHLH, TFPI2, NCOA3, TPPP3, HSPH1, LY96, BCAS1, CD55, IFI44L, FRMD4B, RELB, MAGEA4, FZD6, IFI27, IFI44, ATP6V1D, DEFB1, SERPINA3, ATF3, AGPS, SLC6A14, LGALS3BP, GLRX,
CXCL2, PCBD1, CDK7, ARHGEF3, PFKP, KLK11, HSPA1A, CYP4B1, P4HA2, DYNC1I2, F2RL1, TXN, CXCL8, ATP9A, ATP6V0E1, KLK10, AKR1C3, OAS2, POLD4, TIPARP, HSP90AA1, BTG2, TCIM, HOPX, ASS1,
MVP, EGR1, CFI, ZDHHC11, SERPINB1, PEG10, LAMA2, GNAS, ADAM10, FUT8, EPB41L3, UBE2L6, ITGA6, EMP1, AKR1B10, TNFSF10, RFTN1, S100A10, BTBD3, MX1, PRNP, CLIC5, FN1, CCNL1, BMP2,
EGFL6, CEMIP, SS18, HSPE1, FMO2, RRAD, RGCC, ACKR3, PHF11, CCN2, SCD5, ISG20, NMI, PMAIP1, MECOM, TMEFF1, SERINC1, PIEZO2, STAT1, ANXA3, DNAJB6, MAN2A1, RTP4, GPC3, KLF4,
EIF5, FLRT3, EIF2S2, SLPI, PERP, HSPA6, DUSP4, PLSCR1, SAMD9, CLEC2B, ELL2, IFI16, PODXL, DCLRE1C, SPATS2L, SPRR1B, ITM2A, NSA2, TRIM22, ANOS1, SP100, EGR2, TMEM230, BAG3, SERPINA5,
EIF2S3, KLK5, CIAO2B, HERC6, WFDC2, CDKN1A, DLC1, CRK, OPHN1, CTSC, SP110, FOSB, STAT3, IFIT1, OXA1L, F3, CDA, IFI6, MCL1, ASAP1
